Organism: Homo sapiens
Source: Harmonizome dataset Tahoe Therapeutics Tahoe 100M Perturbation Atlas
Set type: drug perturbation
Association: gene-drug perturbation associations by differential expression of gene following drug perturbation
Measurement: gene expression by RNA-seq

Increased expression (100):
- NKAIN3 (sodium/potassium transporting ATPase interacting 3)
- TRIO (trio Rho guanine nucleotide exchange factor)
- CDH13 (cadherin 13)
- VEGFA (vascular endothelial growth factor A)
- MT2A (metallothionein 2A)
- RPS6 (ribosomal protein S6)
- EXT1 (exostosin glycosyltransferase 1)
- HSP90AB1 (heat shock protein 90 alpha family class B member 1)
- GBE1 (1,4-alpha-glucan branching enzyme 1)
- FNDC3B (fibronectin type III domain containing 3B)
- CXCL8 (C-X-C motif chemokine ligand 8)
- SERPINE1 (serpin family E member 1)
- RUNX1 (RUNX family transcription factor 1)
- KCNMA1 (potassium calcium-activated channel subfamily M alpha 1)
- SPOCK1 (SPARC (osteonectin), cwcv and kazal like domains proteoglycan 1)
- RPS12 (ribosomal protein S12)
- WWTR1 (WW domain containing transcription regulator 1)
- RPS2 (ribosomal protein S2)
- VMP1 (vacuole membrane protein 1)
- RPS8 (ribosomal protein S8)
- KMT2C (lysine methyltransferase 2C)
- ATP13A3 (ATPase 13A3)
- MBNL1 (muscleblind like splicing regulator 1)
- HIVEP2 (HIVEP zinc finger 2)
- EEF2 (eukaryotic translation elongation factor 2)
- ACAP2 (ArfGAP with coiled-coil, ankyrin repeat and PH domains 2)
- IGFBP7 (insulin like growth factor binding protein 7)
- RPL5 (ribosomal protein L5)
- CD44 (CD44 molecule (IN blood group))
- ZCCHC7 (zinc finger CCHC-type containing 7)
- ZSWIM6 (zinc finger SWIM-type containing 6)
- COL6A3 (collagen type VI alpha 3 chain)
- MYO10 (myosin X)
- SEC61A1 (SEC61 translocon subunit alpha 1)
- COL4A1 (collagen type IV alpha 1 chain)
- VCAN (versican)
- RPL18 (ribosomal protein L18)
- RPS3 (ribosomal protein S3)
- BHLHE40 (basic helix-loop-helix family member e40)
- GARS1 (glycyl-tRNA synthetase 1)
- NFE2L1 (NFE2 like bZIP transcription factor 1)
- RPL26 (ribosomal protein L26)
- TTC3 (tetratricopeptide repeat domain 3)
- ANKRD11 (ankyrin repeat domain 11)
- TMSB10 (thymosin beta 10)
- AKAP9 (A-kinase anchoring protein 9)
- RABGEF1 (RAB guanine nucleotide exchange factor 1)
- HMGA2 (high mobility group AT-hook 2)
- NAV1 (neuron navigator 1)
- COG5 (component of oligomeric golgi complex 5)
- LAMC1 (laminin subunit gamma 1)
- GOLGB1 (golgin B1)
- GOLGA4 (golgin A4)
- MMAB (metabolism of cobalamin associated B)
- KMT2E (lysine methyltransferase 2E (inactive))
- NAV2 (neuron navigator 2)
- PLOD2 (procollagen-lysine,2-oxoglutarate 5-dioxygenase 2)
- LHFPL2 (LHFPL tetraspan subfamily member 2)
- OGA (O-GlcNAcase)
- UACA (uveal autoantigen with coiled-coil domains and ankyrin repeats)
- EDIL3 (EGF like and discoidin domains 3)
- ATP2B4 (ATPase plasma membrane Ca2+ transporting 4)
- ZBTB20 (zinc finger and BTB domain containing 20)
- ANXA1 (annexin A1)
- ASAP1 (ArfGAP with SH3 domain, ankyrin repeat and PH domain 1)
- EGFR (epidermal growth factor receptor)
- PTK2 (protein tyrosine kinase 2)
- RPL36 (ribosomal protein L36)
- LGALS1 (galectin 1)
- BBS9 (Bardet-Biedl syndrome 9)
- RASA2 (RAS p21 protein activator 2)
- SLC4A7 (solute carrier family 4 member 7)
- RAPGEF2 (Rap guanine nucleotide exchange factor 2)
- YWHAZ (tyrosine 3-monooxygenase/tryptophan 5-monooxygenase activation protein zeta)
- TIMP1 (TIMP metallopeptidase inhibitor 1)
- EFNA5 (ephrin A5)
- HIPK2 (homeodomain interacting protein kinase 2)
- ANO6 (anoctamin 6)
- ANKRD28 (ankyrin repeat domain 28)
- ALCAM (activated leukocyte cell adhesion molecule)
- ARIH1 (ariadne RBR E3 ubiquitin protein ligase 1)
- MRTFA (myocardin related transcription factor A)
- RERE (arginine-glutamic acid dipeptide repeats)
- PPP1R15A (protein phosphatase 1 regulatory subunit 15A)
- NFATC2 (nuclear factor of activated T cells 2)
- PDLIM5 (PDZ and LIM domain 5)
- GSK3B (glycogen synthase kinase 3 beta)
- RPS17 (ribosomal protein S17)
- SMC5 (structural maintenance of chromosomes 5)
- RACK1 (receptor for activated C kinase 1)
- PPFIBP1 (PPFIB scaffold protein 1)
- BNIP3L (BCL2 interacting protein 3 like)
- LAMB1 (laminin subunit beta 1)
- EIF4G1 (eukaryotic translation initiation factor 4 gamma 1)
- VPS13B (vacuolar protein sorting 13 homolog B)
- EXOC6B (exocyst complex component 6B)
- RPL37A (ribosomal protein L37a)
- NCKAP1 (NCK associated protein 1)
- KDELR1 (KDEL endoplasmic reticulum protein retention receptor 1)
- SMAD3 (SMAD family member 3)

Decreased expression (100):
COL1A1, TIMP3, VIM, PABPC1, GAPDH, HSP90B1, STC1, FN1, LDHA, IER3, TPM4, IGFBP3, COL1A2, SPARC, TM4SF1, NDRG1, TGFBI, CALR, HLA-B, LOX, ACTG1, VDAC1, HSPA5, PTMA, F3,
CALM1, MARCKS, PGK1, ITGB1, TMEM158, ADM, CALU, PFKFB4, SERPINE2, S100A10, ANXA2, CAVIN1, IL6, FBN1, TMED9, EGR1, SCD, P4HA2, CTSB, NAMPT, LIMS1, RPS24, ARL4C, CALD1, CAP1,
KPNB1, PLAUR, RNF19A, HNRNPA2B1, ERRFI1, PXDN, COL6A2, H3-3B, UBC, RIGI, INHBA, TUBB, PTPRF, ACTR2, ARFGAP3, SEC24D, COL6A1, RPS15, ITPR2, ARPC2, IFITM3, PTGS2, GLIPR1, ZNFX1, CHCHD2,
LMAN1, RNF168, CANX, CSNK1E, SDC4, HMGA1, ELL2, KDM3A, EHD2, GCLM, BTG1, FKBP10, SLC24A3, AHNAK, RPN2, MTDH, TAGLN2, IFIT3, TFPI, KCTD9, CKAP4, RHOC, SOX4, WSB1, ARF1

Gene set: Trimetrexate_HS-578T
Trimetrexate perturbation in HS-578T cell line (Tahoe Therapeutics)
